# Oriental Herb Medicine Taeeumjowuitang GSE71586 2

Organism: Mus musculus
Source: Enrichr library RNAseq Automatic GEO Signatures Mouse
Set type: genes differentially expressed between conditions of a GEO RNA-seq study

Up-regulated or higher (250):
Slc37a2, Cyth4, Pik3r5, Wdfy4, Slc13a3, Igsf6, Dok2, Slc35f6, Zfyve28, C1qc, Dpep2, Tnip3, Tm4sf19, Cd300c2, C1qtnf6, Il7r, Lcp2, Hpgds, Stra6l, Sack1f, Cotl1, Dok1, Bicdl1, Ripor3, Havcr2,
Sdc1, Eya1, Hapln3, Selplg, Pi4k2a, Aen, Hk3, Itgax, Tnfaip8l2, Daglb, Tmem132a, Lcp1, Dhrs9, Sdc3, Mmp12, Fam78b, Tpcn2, Fnip2, Snx8, Cd101, Psd4, Arhgdib, Laptm5, Adam8, Pirb,
Gm5150, Ninj1, Arhgap25, Spi1, Wfs1, C3ar1, Ptpre, Wif1, Kcnj14, Ca6, 9030619P08Rik, Ryr2, Sla, Clec4b1, Slamf8, Ctsh, Sptlc3, Tmem86a, Ass1, Cnr2, Lat2, Bcat1, Coro1a, Mob3a, Atp6v0d2,
Taok3, Tifab, Gpr68, Col12a1, Agpat2, H2-DMb1, Ldlr, Arpc1b, Plaur, Map1a, Creg1, Sack1d, Tbxas1, Ptpn7, Rnh1, Myo1f, Cd300a, St6galnac4, Atp13a2, Fermt3, Atp8b4, Vat1, Sh2d1b1, Tpd52, Arhgap9,
Otop1, Fabp7, Shtn1, Nostrin, Ikbke, Adss1, Gpr183, Prex1, Slc39a11, F7, Mxra8, P2ry6, Ccl2, Was, Itpk1, Acoxl, Ucp2, Fgd3, Ifi30, Fblim1, Cela1, Ms4a7, Ptpro, Specc1, Pira1,
Ptpn6, Adap1, Dhcr24, Gla, Il1rn, Tlr1, Csk, Hcls1, Tnfrsf21, C1qb, Hpx, Tubb2a, Sash3, Blnk, Fcer1g, Gusb, Septin9, Amz1, Sh3bp2, Olfml3, Lgals3, Gm20056, Atp1a3, Anpep, Duox1,
Cyba, Tgfb1, Syk, Mical2, Vac14, Tnf, Tlr13, Twf2, Ftl1-ps1, Ripk3, Atf3, Gpr50, Ubd, Slc25a10, Abhd12, Lgmn, Hck, Tyrobp, Plk2, Slfn2, Rgs1, Tmem254, B4galt5, Adam12, Fcgr1,
Ltc4s, Itgb7, Slc43a2, Plcg2, Ankdd1a, Myo1e, Pira2, Rac2, Gdf3, Lrg1, Pik3ap1, Slc11a1, Gpnmb, Irf8, Dhcr7, Gas2l3, Rassf2, Mcub, Card11, Rab7b, Arg1, Vsig8, Lipf, Plin3, Ctsk,
Lmna, Ly9, Gcnt1, Pianp, Gdf15, Tcirg1, Slc15a3, Ncf1, Trdn, Rhog, Dcstamp, Nckap1l, F10, Metrnl, Vav1, S100a4, Cd44, Pltp, Sema4d, Pld3, Trem2, Saa3, Csf2rb2, Sirpb1a, Cd84,
Tph2, Serpinb6b, Tmem106a, Cstb, Plxnc1, Clcn7, Scd2, Nceh1, Cd180, Ubash3b, Cd68, Lrrc25, Ms4a6d, Naglu, Clec12a, Clstn3, RP24-176A1.3, Ctss, Ccr5, Nfam1, Efr3b, Tfr2, Apobec1, Hvcn1, Ncf4

Down-regulated or lower (250):
Slc17a6, Camta1, Ddx19b, Plekha5, Carf, Cfap97, Med18, Adam24, Gm21103, Boll, Crls1, Reep1, Ppp1r14c, Rassf6, Potefam3a, Hspa4l, Prss51, Srpk2, S100a1, Smad9, Rab3c, Dpp6, Lsamp, Ppl, Gria4,
Iqcm, Sv2a, Spata31f1a, Grem2, Ms4a13, Rif1, Lekr1, Cybrd1, Fmn2, Spock2, BC035947, Lgi1, Smc5, Hyal6, Capn6, Dpm1, Spock3, Upk1b, Glcci1, Ahctf1, Cacna2d2, Rsbn1, Tmem255a, Map3k7cl, Uvssa,
Id4, Nkain4, Adam34, Suco, Caprin2, Camkv, Phyhip, Nfe2l3, Sccpdh, Pias2, Zbtb26, Adam6a, Ighg2c, Ntrk3, Rad9b, Cep97, Btg3, Aox3, Zkscan7, Srgap3, Gm19065, Cd46, Hpcal4, Adam6b, Septin4,
Gpd2, Cyp2j13, Kcnma1, Slc2a3, Ncam2, Camk2n1, Gfap, Efcab7, Dnah3, Arl4a, Zfp318, Fn3k, Mucl1, Gm10163, Plp1, Epha10, Lhfpl4, Nrip3, Muc16, Wt1, Amot, Ift81, Adgb, Syt1, Siglech,
Tbc1d31, Tasor2, Pmch, Pcf11, Cecr2, Rrh, Zcchc18, Hba-a2, Nefl, Btnl10, Cep295, Zfp385b, Ryr3, Sorcs1, Epyc, Dlg2, Slco6d1, Naaladl2, Lama1, Kcnt1, Nrxn3, Dzank1, Adgrg2, Faim2, Csrnp3,
Gsta4, Hba-a1, Ripk4, Col4a3, Per1, Ikzf2, Col25a1, Trim42, Asb12, Pcm1, Wdr35, Zmat1, Shisal1, Asns, Cxadr, Snap25, Sqor, Cpeb2, Cyp2f2, Akap12, Gm20518, Echdc2, Micu3, Efnb3, Pappa2,
Crb1, Rnf139, 4921513D11RIK, Kcnd3, 4921504E06Rik, Slc26a9, Gm10058, Spata31d1c, Or2y7, Ift57, Rad18, Srgap1, Ccl25, Atcay, Rb1cc1, Sypl2, Pip5k1b, Aifm3, Ccdc62, 4921539E11Rik, Tceal1, Adam21, Fhl4, Nsg2, Zfp113,
Agbl3, Kcna1, Cplx1, Srsf12, Lgals7, Cep85l, Fras1, Nxph1, Lrrcc1, Gm27029, Zcchc12, Gpx3, Slc1a2, Hcn1, Mttp, Slc6a11, Cfap300, Ptprz1, Nup205, Pabir3, Slc16a7, Cacna2d3, 1700006A11Rik, Cdkn2aip, Pde1a,
Dennd5b, Cobl, Ngly1, Cacna1i, Slc15a2, Slco6b1, Ptar1, Cntnap2, Vps13a, Lrrtm1, Slpi, A930035D04Rik, Mier3, Odf2l, Mpp3, Gria1, Flrt1, Scg2, Ptbp2, Zfp654, Mapk10, Stk26, Ttc21b, 4930447C04Rik, Igf1r,
Kcnc1, Tro, 4921524L21Rik, Ubn2, Gm16503, Ttbk2, Zkscan16, Usp53, Ppp1r2-ps1, Sox6, Gpm6a, Dync2h1, Ankef1, Zbtb20, Gm10309, Tmem231, Ccdc196, Ppp4r4, Scn2a, Gria2, Dcst1, Ptprq, St8sia3, Kansl1l, Ssh2

Study: GSE71586
